picrotoxinin
Homo sapiens, DSigDB

Evidence: expression signature from Connectivity Map microarrays

Down in HL60 cells (105):
ACTB ADAM10 AKAP1 ANP32A API5 ATP13A3 ATP6V1A BUB1 CALU CAPN7 CAPRIN1 CASP2 CCNE2 CD46 CDV3 CHD1L CLIC4 CLINT1 COPA CREB1 DAZAP2 DDX3X DENND4A DNAJC10 DOK1
ERLIN1 EXOC5 FH FLI1 FOXO3 FOXO3B FUS GART GATD3 GDI2 GLE1 GLUD2 GLUL GTF2I HNRNPH1 HSF2 HSPA13 HSPA8 IREB2 ITGA4 ITPR1 KPNA1 LAMP1 LMAN1 LYST
MAP3K7 MAT2A MBNL1 MBTPS1 MCL1 MCM4 MSH6 MTFR1 NMD3 NSD2 NUP160 NXT2 PAPOLA PICALM PLAU PRP4K PSAT1 RAB5A RBBP4 RFC3 RFC5 RNF146 RNF6 RPE RRM1
SCAMP1 SERPINB10 SLC29A1 SLC39A8 SNAP23 SNORD14C SNORD14D SNTB1 SPTLC1 SRSF1 SRSF6 STIP1 STX16 TAB2 TAF4B TFDP1 TMED2 TOR1AIP1 TSN UBA6 UBE2G2 UBE4B UBXN4 VAMP3 WDR1
WT1 XPNPEP1 XPO7 YWHAZ ZNF227

Up in HL60 cells (19):
- ALOX5 (arachidonate 5-lipoxygenase)
- C3 (complement C3)
- CTSZ (cathepsin Z)
- FN1 (fibronectin 1)
- HSPA6 (heat shock protein family A (Hsp70) member 6)
- ID2 (inhibitor of DNA binding 2)
- ID2B (inhibitor of DNA binding 2B (pseudogene))
- NCF1 (neutrophil cytosolic factor 1)
- NCF1B (neutrophil cytosolic factor 1B (pseudogene))
- NCF1C (neutrophil cytosolic factor 1C (pseudogene))
- PADI4 (peptidyl arginine deiminase 4)
- RPL27A (ribosomal protein L27a)
- RPS10 (ribosomal protein S10)
- RPS11 (ribosomal protein S11)
- S100A12 (S100 calcium binding protein A12)
- S100A8 (S100 calcium binding protein A8)
- SF3A2 (splicing factor 3a subunit 2)
- SLC2A3 (solute carrier family 2 member 3)
- SLC6A8 (solute carrier family 6 member 8)

Down in PC3 cells (196):
HOXA1, TXN, RPAIN, YTHDC2, SMAD2, XK, ZNF623, SPART, FNIP1, DPY19L2P2, ABI1, SSX2IP, ZBTB10, EFEMP1, YY1, DNAAF4-CCPG1, EEF1D, TTC17, ZNF200, MRS2, TCF4, ATP2C1, EML4, RABGGTB, ETNK1,
KPNA1, HSPBAP1, CINP, SPAG16, ATP6V0E1, CUL3, CAAP1, CEP43, PLEKHJ1, DRC9, LSM5, HMOX1, CDK19, MEF2C, MAGEH1, PRRG1, AGA, GJA9-MYCBP, RAB2A, RABGAP1, PHC1, TRMO, PPM1B, CREBL2, CXCL12,
PPP3R1, LMNB1, MEX3D, SNORD45B, MIA3, FGFR2, RNASE4, ABCC10, NCBP3, N4BP2L2, MVB12B, CTC-338M12.4, TBC1D13, CEP350, CEP68, GRSF1, MID2, HEMK1, SRD5A1, ZNF112, ACOX3, MANSC1, DHX29, JARID2, SCAMP1,
PDE1C, ITPR2, CARD10, TRMT13, MPPE1, BAX, AEN, MSRA, ANGEL2, MAPK14, AKR1C1, CDK17, C10orf88, WBP4, VDAC3, STX2, CCPG1, VASH2, PEX12, CPD, PLEKHA5, TOGARAM1, ING4, QKI, ADCY7,
SF1, PICALM, ARMC8, CENPF, UBE2I, DND1, MTMR9, DSE, SCG5, SMARCA2, EEA1, CELF1, PTGER4, TFAM, SAXO6, BTN2A2, ALG13, MACROH2A1, NUCKS1, RAPGEF6, EIF4ENIF1, SNORD45C, IRS1, IL33R, SRSF11,
STK38L, TMEM186, ELOVL6, TWF1, PIM1, STYK1, BEX1, ATXN1, CHST15, ZNF696, GPR107, TTC28, ARHGEF9, IK, PTBP2, GPATCH3, ZNF226, NUP98, LIMK2, UBE3B, JADE2, SLC25A14, YLPM1, SPEN, HIRA,
MICALL1, MTO1, MYCBP, SNORD45A, DIDO1, ENO1, TMCO6, MBD5, SRRM2, NT5DC3, CXCL5, TANK, SCYL3, SLC30A1, CBX7, TUFT1, MSRB2, ANKRD12, MED6, EEF1E1, RAD51D, COX5B, SIDT2, RB1, TRAPPC2,
ZNF264, KLHL22, PGK1, EIF5B, TCF3, ALMS1, HMGCR, RNASEH2B, EXOSC2, SLC35D1, VCAN, RC3H2, HDAC4, OGFOD2, SLC24A1, NUDT4, PRRC2C, FZD3, IPO9, RGL1, NUP214

Up in PC3 cells (266):
SSBP3, ZYX, FCAR, PDX1, TLE4, HAB1, TRDV3, TMEM212, SAGE1, GAGE3, COL2A1, ZPR1P1, TJP3, ZNF385D, HTR2B, MEOX2, NAG18, NHLH2, SOX5P1, TSSK1B, DNAH6, SPRR2B, POLH, NEUROG2, SP100,
SPATA1, GAGE12J, LOC100505991, KCND3, ZNF44, IGHV3-72, SPAG8, TCIM, AFF3, BFSP1, TTC12, SPATA31A3, APOB, OSBPL10, MUC5B, TF, ATXN3, SOX2, CYP2U1, ADAM3A, GPR35, ADCY8, IL5, PHLDA1, HPR,
TSPY1, AIM2, RAB3GAP2, CASP1, GAGE12E, ZNF81, LIG3, SSX1, RABEP1, DLGAP1, ADRA1A, PLA2G5, PXN, SIGLEC8, KCNB2, YWHAE, LILRP2, PDE4DIP, PADI4, COL6A1, AURKAP1, TACR1, FLT3LG, CNOT3, SPATA31A1,
LILRB4, LILRB2, FYB1, PMS2P4, CTAG2, MAZ, TSPY3, IL2, SIX3, LOC653513, MEP1B, GAGE5, SPATA31A6, SLC35E3, NRP2, ABO, ESR1, GUCA2A, ALDH6A1, MAP1A, GABRA3, CD6, TSSK2, DSPP, SPATA31A7,
ADAM22, IL3, PRB1, SMARCE1P2, GRM4, ZBTB16, CPB1, SMR3B, GAGE2B, EPHB1, AZGP1, BTN3A3, DLX6, LRTM1, PTGDR, TFAP2A, LOC643733, LYZ, SEPTIN9, MRE11, SEZ6L, PRM2, IKZF1, GAGE6, KIR2DL4,
SUPT20H, HOXD13, CALR, HAMP, GNGT1, ATRNL1, SPANXB1, MLLT10P1, FLJ21369, MAPRE3, F7, GAGE8, RGS14, GAGE2D, PDE6C, MNDA, TIMM17A, KCNQ4, CSHL1, TBX5, ST14, HPD, STK3, TNNT3, KCNQ1OT1,
GAGE12H, PPIAL4A, FGF8, RBPMS, PDE4D, CFTR, MAGI2, GAGE12I, RRAD, TEF, IGHV5-78, ZNF155, SPATA31A5, PDE3B, MSMB, MTMR3, KRT8P17, CCL5, BCL2L1, THPO, ZNF407, MIR622, GAGE2C, MYL7, MYH3,
ZNF460, LOC101060181, MYT1L, ABCC8, GAGE12G, FGFR2, PPIAL4C, LEP, PRB4, RAB27B, PARP8, GAGE2E, TRPC7, ARHGDIA, UTP14A, PBRM1, PBX2, AFDN, GAGE2A, TSPY10, TLN1, GAGE4, CC2D1A, CD1D, SLC11A1,
MYH4, CDHR5, PTPRB, CPN2, DMP1, IL1RN, IFT74, OLIG2, TSR3, HMGA1, RAB11B, SLC4A7, KMT2D, FEZF2, GAGE12C, SMOX, MXD1, KIF1A, RBBP4P4, CSN2, GAGE12D, OMD, GNRH1, GAGE7, DNAJB12,
CCL2, AAK1, LOC100996761, GYPA, RAB5C, EMX1, LIN7A, PTGER3, HOXB8, ABCC6, GAGE1, HOXD10, LOC57399, PBOV1, TSPY8, ZNF550, ARMCX1, TSPY4, SERINC2, TRO, CCDC198, BTF3P11, PKD2L2, PPIAL4G, BPY2,
CEMP1, VSNL1, IL6R, CAPN3, TLX2, CA4, NRG1, GAGE12F, GRM8, GLRA2, RASA3, TIGD6, LOC100996724, MTA1, PIGC, MUC5AC
